Screen: Cell-essential genes in NCI-H2087
Species: Homo sapiens
Database: BioGRID ORCS
Description: To identify gene hits at an FDR < 0.05, ORCS estimated FDRs for the CERES Avana dataset using customized gold-standard positive and negative sets of genes. The custom positive set included genes essential in at least 90% of cell lines in both the CERES Avana dataset (PMID:29083409) and the 10 lines included in Bertomeu et al. (PMID:29038160). The custom negative set included genes essential in zero cell lines from one of the two datasets and in <=10% of the other dataset.
Cells: NCI-H2087 (Lung Adenocarcinoma Cell Line)
Setup: Timecourse, 21 Days
Phenotype: cell proliferation
Library: Avana (CRISPRn, knockout, Cas9)
Format: Pool, negative selection
Genes scored: 17670
Analysis: CERES
Hit criterion: Score.2 (FDR) < 0.05
Study: Meyers RM (2017), PMID 29083409

Hits (1865):
TBC1D3C, PSMB3, POLR2L, SNRPD1, RAN, WEE1, PSMA3, TOP2A, SNRNP200, PSMA1, CDC27, PRPF19, SF1, SS18L2, RNGTT, ATP6V1B2, RPL12, POLR1C, NARS1, RRM2, CDC123, YARS1, RPS20, SARS1, DONSON,
ANKLE2, LSM2, CHAF1B, MMS22L, RUVBL1, RPS11, PSMD7, CHMP6, YRDC, VCP, HAUS1, MAK16, CDC45, CCT3, FARSB, SF3A1, SPC24, RRM1, RPL23, RBM22, GINS2, BUB3, LUC7L3, POLR3B, COPB1,
EIF2S1, ESPL1, EEF2, ANAPC11, MYC, ATP6V0C, NUF2, AARS1, UTP4, KPNB1, RPL18, DBR1, WDR43, CDCA8, CLNS1A, TARS1, NCBP2, PHF5A, RUVBL2, VPS25, PSMD6, POLE2, RPL9, DPAGT1, CDC16,
PSMD14, RPS9, RPS29, DTYMK, KIF11, PSMA6, ARL2, SBDS, SMC2, CLTC, DTL, SF3B5, WDR82, PCNA, RACK1, NIP7, INTS11, POLR2B, TRNT1, SRSF2, GPN2, COPA, RPL24, MED11, DDB1,
ETF1, ATP6V1F, MASTL, NEDD1, ANAPC2, PUF60, ISCU, QARS1, INTS9, CDK1, ZMAT2, RPL27, NUP93, TBCB, XPO1, FCF1, ATP6V1G1, SOD1, SNRNP25, DHX37, SMU1, SNAPC3, AIRIM, CIAO3, PSMC3,
ZMAT5, PRELID1, RPL8, SAP30BP, LTO1, CHMP2A, SNRPF, HNRNPK, DDX49, DNAJC17, TUBB, FAU, SNRPB, TRMT112, SUPT6H, TIMM10, ATP2A2, SNW1, PSMA7, TXNL4A, TBC1D3H, PAFAH1B1, RPL5, PPP2R1A, RPL4,
SF3A2, PMPCA, PSMA2, POLR3H, PRPF8, TRIAP1, PDRG1, CDC20, RSL24D1, MTBP, PPWD1, CDC5L, PSMG4, CENPW, RPS6, SEC13, BIRC5, PSMA4, SRSF3, SNRPD2, XRCC6, NOP2, NOP58, GPN1, POLR2J,
RPL37, DDX47, GTF2A2, TFRC, ALG11, RPS19, SNRPE, BUB1B, RABGGTB, DHDDS, SPOUT1, RPP21, UTP15, RPL11, SNRPG, POLR2I, SNAPC5, RRP12, WDR12, PSMD13, GUK1, MED8, SNRPA1, CSNK2B, PSMD3,
ELOB, KARS1, NAA15, DYNLRB1, SUPT5H, ARMC7, ATP6V0B, NCAPG, NUDT21, EMC3, LYRM4, NUP43, PCBP2, XAB2, EIF3A, TIMELESS, DHX8, DYNC1H1, TRAPPC1, HDAC3, PSMA5, RABGGTA, CRNKL1, NUP133, CDC23,
GGPS1, POLR3A, WDR18, POLR2E, GSPT1, ECT2, CTCF, SDE2, POLR2A, NEDD8, DDX55, NFS1, GEMIN5, DNM2, PSMC5, CARS1, COPS6, UBL5, PSMB4, POLR1A, CIAO1, EXOSC8, WDR7, MED4, EIF2B3,
TOMM22, POLD1, SFPQ, COPB2, RPL7, ZPR1, BUD31, PRC1, SF3B3, LRR1, NDC80, YJU2, RPL10A, RCC1, WBP11, POLR3F, CPSF4, AURKB, UBTF, POP5, POLD3, NOC3L, URB1, DDX41, U2AF2,
KIF18A, VARS1, ATP6V1A, EIF3CL, CKAP5, ELP6, TXN, ECD, RFC3, POLR3K, PPP1R2, MARS1, CCT4, GTF2B, IARS1, ELP5, RPL14, ALDOA, DDX54, TMED7, ERH, H2BC11, SNAPC1, PSMC6, GINS1,
SAE1, PWP2, POLR2D, SPC25, GTPBP4, ALG2, RFC2, DUT, BCLAF1, PRPF38A, BUD23, SF3B4, RBM25, SRP54, THOC7, H3C15, UBA2, EXOSC4, AP2S1, CCNA2, SLC39A7, RTCB, ACTL6A, RAD21, TUBG1,
RPLP2, SRSF7, RPS16, EIF5, RPS15A, CDK7, COPS5, CLP1, COPS4, MCM2, DYNC1I2, PFDN2, SMC3, AP2M1, RNPC3, LSM8, SEH1L, ZNHIT2, EIF3M, TICRR, DDX10, NACA, RPL3, CHERP, PSMB2,
NSF, XRN2, PSMD11, PPP6C, CSE1L, MED30, NCBP1, WDR74, RPLP0, DAD1, RAE1, HAUS5, CDC7, GAPDH, SRSF1, DHPS, INTS3, CTDP1, DDX56, NELFB, SSRP1, MAD2L2, SLU7, CIAO2B, PRELID3B,
PPIL1, CDK9, SRP72, HNRNPC, KIF23, PRPF31, NCAPD3, POLR1E, BRF2, SBNO1, ARIH1, KAT8, PSMB6, MCM7, EFL1, RPL32, WDR5, UBE2M, TINF2, TRAIP, U2AF1, TTK, CNOT3, SYS1, ERCC2,
SF3B1, MDN1, NAE1, TUBGCP2, PTPA, RPS24, PSMG2, IPO11, PSMD4, CHAF1A, PPP1R10, PI4KA, SSU72, ELP1, PLK1, LSM7, DCTN6, POLR2G, CAPZB, SRBD1, CENPK, NAA50, PELP1, POLR1B, RPA1,
TSR1, DCTN5, TANGO6, RPS13, RBM17, AURKA, PKMYT1, CCND1, CWC22, VPS18, UPF1, VPS41, EIF4A1, TAF6, EXOSC5, GEMIN6, OSGEP, SEC61A1, FBL, BORA, CDC6, PPP1R12A, TRAPPC3, PRMT1, RACGAP1,
UBE2I, EIF3B, MCM5, RPAIN, ATP1A1, PHB1, COPG1, POLA2, WDHD1, UFD1, NOL10, CENPN, EIF1AD, PMPCB, RPL38, CSTF1, IMP4, NVL, PFDN6, RPS8, VMP1, SNRPC, SNRPD3, RPL19, SMG1,
YKT6, PRPF38B, SCAP, GTF3A, ZNF830, ILF3, ELP3, KRI1, EIF3I, RNF4, HSPA5, NUS1, RPE, SNUPN, USP5, MIS18A, METTL16, DHX33, MTREX, HSPA9, NUP62, SYMPK, SEPHS2, HNRNPH1, RNMT,
TNPO3, YPEL5, SUGP1, CUL1, MIS18BP1, BYSL, GNL2, AFG2B, RPS28, SNRNP70, PRIM1, AFG3L2, CRCP, MMS19, EIF3D, PAM16, SNU13, TBCA, URM1, TAF1C, NIFK, HAUS6, CTU2, PHB2, PPP2R3C,
TUT1, PMF1, FEN1, RPL31, INCENP, ACTR8, SKA3, SMC4, PGD, TCP1, CHEK1, LSM6, PSMD12, EIF3G, PIK3C3, SNAPC2, SACM1L, TOMM40, VMA22, POLE, PRMT5, RPS18, CENATAC, MVK, PSMB5,
PKM, ACTR2, SENP6, UBR4, SGO1, TRAPPC4, PSMC2, PSMD1, POLR2C, PLK4, UTP20, NAPG, FMC1-LUC7L2, MTOR, NAPA, CFLAR, UTP3, PCBP1, EIF2B2, NMD3, ACTR10, NOL9, NHLRC2, RPL18A, EIF4A3,
DHX15, SF3B2, TOP3A, IK, KTI12, NOP56, TARS2, NRBP1, METTL14, TRAPPC11, SRP14, EIF5A, SNRNP35, HNRNPU, PCID2, RPL35, EIF3E, HYOU1, RPN1, URI1, RMP64, LETM1, WDR77, AHCTF1, IMP3,
RPA3, ORC6, ESF1, RPS17, RPP40, RPS25, COPZ1, TMA16, USP36, LSM3, PRPF6, DDX42, PCF11, TLN1, ISY1, WDR75, COPS3, SCFD1, CSTF3, ATP6V1D, EWSR1, RAD51D, PDCD11, XRCC5, TRRAP,
RPAP1, PPAN, EIF2B4, CCT2, STX5, RBM48, CPSF1, RPL17, PPP4C, CHCHD4, PTPN23, RPA2, CFAP298, TTC27, DDX23, MCM4, SNRNP27, NUP85, DPH3, RPL7A, PRPF4, RPP30, PPP1R11, EFTUD2, VMA12,
CIAPIN1, INTS5, NOP10, RFT1, PPP1R15B, RSL1D1, OR4F4, NUP205, BMS1, LONP1, HEATR1, GPN3, RGPD6, RPTOR, NOP14, HARS1, GOSR2, GET3, EIF2B1, RBM39, WDR55, RPS27A, HIRA, RAD17, DARS1,
PAK1IP1, GTF2E1, ALG1, SRP68, RBM28, NAA35, RPL23A, BRIX1, CHD4, FAF2, RPL26, IPO9, MED1, PGS1, NCAPH2, TSEN2, VPS4A, TRAPPC8, KLC2, TICAM2, YARS2, DDOST, CPSF3, PLA2G10, EXOSC2,
RAD51, TOPBP1, MOCS3, SKIC8, KRR1, NSA2, USPL1, AQR, CDCA5, SNF8, PES1, POLR1H, KANSL3, MAD2L1, RPL27A, LTV1, ARCN1, ACTR6, CDK4, RAC1, EXOSC6, NUP214, NRF1, TBCD, CMTR1,
PYROXD1, IPO7, ABCE1, DNAJC13, NUTF2, KIN, KNL1, NXF1, TAF7, HAUS4, RPS12, EIF4E, MPHOSPH10, INTS1, POLR2F, TBC1D3B, HNRNPM, EXOSC3, ADSL, HSPD1, FBXO5, RBM8A, ZBTB11, HSPE1, CENPA,
GRPEL1, PPP1R8, UPF2, INTS4, CHMP5, PSMB7, SLC7A6OS, EEF1A1, NUBP1, TONSL, CDK2, GINS3, SMG5, FNTB, TUBGCP5, PAXBP1, TRPM7, MBTPS1, THOC1, TBCC, GTF2E2, LARS1, ATP6V1C1, SON, CTPS1,
SMG6, AQP7, DSN1, NXT1, RPS3, GMPS, MRPL21, TUBGCP4, RBBP5, TPR, DDX24, ESS2, NLE1, CPSF2, RPSA, ELP2, ATR, FOXD4, HINFP, RRN3, DNAJC9, CACTIN, NOL6, NCAPD2, TPX2,
NPLOC4, FARSA, KCMF1, TPRKB, THOC3, RANGAP1, GPS1, USP8, EMC1, ABCF1, COASY, CDT1, SRRM1, YEATS4, RPS5, RPP14, CEP43, UBA3, LSG1, MNAT1, NRDE2, SMNDC1, PEX6, INTS7, EXOSC10,
TPI1, TAMM41, TXNL4B, VPS4B, EMC7, ANAPC4, SKA1, NDOR1, PPA1, PNKP, WDR3, VHL, H2BC13, VPS33A, BCL2L1, ZNF492, RRS1, INS, RCL1, PABPC1, CDC73, IPO13, RPS3A, POLR2K, ZC3H8,
CDC37, PSMG3, STRAP, ST20-MTHFS, UBAP1, EIF3H, COPS8, SNRPB2, DDX59, NUP35, RBMXL1, FIP1L1, DDX11, SF3A3, NCKAP1, ALG14, CHMP7, SRSF11, SKP1, VIRMA, NMT1, TMEM258, NAT10, WNK1, CCDC174,
RBBP8, CHMP3, MED17, GINS4, SMARCB1, MFAP1, SAP18, RRP15, THOC5, CCNH, CMPK1, OSTC, TOMM20, WARS1, PABPN1, RPS27, MRPL45, SUPT16H, CCT5, TSEN54, SNRNP48, RAD9A, IFITM3, TTC1, MIOS,
HMGCS1, IFITM2, NR2C2AP, YEATS2, SART3, BRCA1, GRWD1, DDX5, CINP, NUP98, NCAPG2, LSM4, UBE2H, TAF5, AHCY, RPL34, ILF2, PRPF3, MRPS21, TRAPPC5, TERF2, RPS15, ELL, VPS28, GTF2H4,
GPI, PAF1, RAB7A, AFG2A, TEX10, MED18, EBNA1BP2, MCM3AP, CDC40, USP37, GNB1L, RPL37A, GTF2H3, CHMP1A, DMAP1, TSG101, POP1, RNF8, FADD, PPP1R7, CENPT, TOP1, DCTN2, LENG8, EIF1,
ZNF574, GMNN, INTS8, NOC4L, VPS13D, TTI1, CCT8, FDXR, CTR9, POLR2H, VPS51, EIF4B, RAB18, CCDC86, GGTLC2, TUBGCP3, NUP88, PSMB1, ANAPC5, ANAPC1, EPRS1, RIOK1, HNRNPL, ZBTB35, RBM14,
PRPF40A, NOL8, GMPPB, SULT1E1, XPO5, ATP6V1E1, KAT5, MAGOH, MRPL10, SPCS3, BDP1, AKIRIN2, INTS6, SEM1, RPS23, RPL36, WTAP, CCAR1, UBR5, SNRNP40, ANKRD20A2P, RBAK-RBAKDN, AGAP6, UBE2L3, TIMM9,
HECTD1, TFIP11, NRAS, SYF2, BANF1, TAF8, NUDC, SUMO2, POLR1F, BNIP1, COG3, NOTCH2NLA, MCMBP, TUBA1C, PFN1, RPF2, RFC5, COPE, RPN2, MVD, INO80, YBX1, TEN1, HMGCR, RPS14,
C9orf78, SCD, RPL6, RAB10, MAT2A, PELO, MRGBP, UFM1, POLR3C, RPLP1, 729574, MRPL27, PREB, SETD1A, SASS6, RPL13, SNAP23, SUPV3L1, RFC4, NOP16, HGS, ZNF676, EP400, CENPH, NSMCE3,
PSMD2, BANP, H2BC14, RTF2, ZNF253, NCOA4, TIMM13, RNPS1, PHAX, DDX27, ZWINT, SRCAP, DOHH, MED6, CHTF8, DENR, RTRAF, GTF2H1, CUL2, C19orf53, NUP107, CHORDC1, JAZF1, WDR24, SNIP1,
NOP9, NPAT, NDUFAB1, FAM32A, UBE2N, RRP7A, MRPL14, GARS1, HJURP, CRKL, SHQ1, RPS2, CDIPT, U2SURP, NUP160, ARPC4, SEPSECS, YTHDF2, OR4K1, CTNNBL1, TIMM44, PDAP1, MCM6, METTL3, ATP5MF,
UQCRH, SEC16A, LCE1C, NPEPPS, ANAPC13, CYCS, FAM86B1, COX7C, GFER, REV3L, NBPF3, ZNF816-ZNF321P, THAP1, CRIPTO, PSMG1, TTF2, RMI1, PTCD3, PLRG1, MRPL12, SKP2, TIPIN, CDK11A, POLD2, TSPYL5,
NOB1, MRPS23, ITGB7, POP4, WDR26, DNM1L, PPIL2, NUBP2, OIP5, HAUS3, UTP18, RARS2, SDAD1, DPM2, PPP1CB, NFYB, ASNSD1, TARDBP, MED22, SDHD, MEPCE, ABHD13, RHOQ, NOL12, PEX1,
ZNF407, METTL1, DCTN3, PTK2, SMN2, XRCC3, NPM1, EXOSC7, ZNG1B, DHX9, RABIF, CFL1, RIOK2, RTTN, RPL41, PRRC2A, HAUS8, INTS14, PRKRA, TMED2, USP7, MRPL33, ACTR1A, NCAPH, SPDYE1,
CEP192, SPDYE2, GSTT2B, DIS3, FBXO42, SIN3A, GTF2F2, GOLGA8N, PTDSS1, ORC1, INTS15, RBBP6, ZC3H18, EIF6, TTI2, MTPAP, PPIL4, MTRNR2L8, ALG9, HYPK, GBF1, KRTAP4-2, KRABD5, GNL3, HLA-C,
ATP23, BRF1, MED21, MSTO1, NUDT4, DR1, RPL7L1, KRTAP5-7, MRPL53, EXOSC9, RFK, ATRIP, ROMO1, ATP6V1H, MRPL57, ZBTB17, PSME1, CYB5R4, OR11H1, SF3B6, CSDE1, ADAT2, NOP53, CENPC, STON1-GTF2A1L,
DPPA3, SRF, LAMTOR4, IARS2, TGS1, TUBGCP6, YJU2B, ADSS2, DNAJC8, SARNP, ALG1L1P, MRPL49, MED7, TRA2B, SRRT, GEMIN7, NSRP1, NSMCE1, RAB6A, CYFIP1, CACNB3, OTOP1, POLR3D, GLE1, GEMIN4,
LRRC37B, SMAGP, PPIE, STX18, NFYC, DNAAF10, AAMP, AATF, TSLIG3B, PAICS, OR7A17, VRK1, ALG8, TOE1, PPY, POLR3E, SEC63, TIMM29, FTSJ3, FAM133B, GOLGA6L1, NPIPA1, PSMC1, EIF4G2, PGAM1,
C1QTNF4, MRPL55, MRPL4, CYP27B1, DDX52, STRIP1, POTEG, ZNF207, LSM5, PPARGC1B, SRSF6, GJA3, PFDN1, RPF1, EEF1B2, VARS2, EXOC5, TBCE, SUCO, BUB1, UBA6, SMC6, TFB2M, ARGFX, RPRD1B,
BRAT1, POU5F1B, EEF1G, KANSL2, MARS2, ENO1, GET1, TTC4, TRMT5, MED19, EXOC7, MRTO4, TIMM23, MCM3, KRT10, SGF29, COX5A, GTF3C6, LSM11, GTF2A1, PDPK1, CCDC6, MRPL43, POLRMT, GOLGA6L6,
PSMC4, ORC4, CDC42, HMGN2, SPRTN, RIC1, TWF1, INTS10, CNOT9, ATP5F1D, DDX6, DCLRE1B, ARPC3, H3C13, SNAPC4, BARD1, SPDL1, TNNT2, ATF4, NDUFS5, GTF3C5, RUMY2, TPT1, POLR1G, MOG,
BOP1, MRPS16, DDX18, GALP, RRP1, NBAS, ZCRB1, SEC61G, MYO1H, NFRKB, WDR33, ATL2, PNPT1, NHP2, RPAP3, SREBF1, URB2, ACTR5, PRP4K, UQCRFS1, DDX46, COPS2, ORC3, ZNF687, SLC38A11,
CPAMD8, CEP131, PSAT1, WDR46, OR4F21, LRRC37A3, PPHLN1, DDX21, PDCD2, VPS39, SFSWAP, SHOC2, RPS21, EMC4, INTS2, NSMCE2, DDX51, DNAJA3, WDR1, VEZT, INTS13, KATNB1, RNF40, DHX16, FDPS,
QRSL1, DHODH, SART1, LSM10, LST1, POLE3, CBLL1, CPSF6, SRD5A3, ANAPC15, CCNK, RPL15, RTEL1, MZT1, MED9, GTF3C4, SPATA31A6, SLC2A1, ZNG1C, TBL3, ZNF638, INTS12, CCNC, EIF2B5, ZNF317,
NAA20, WBP1, PIK3R4, OS9, PEX26, CLASRP, NUP54, PTBP1, FAM25G, SLC9B1, PSD4, HMGB1, EEF2KMT, UXS1, PSMD8, TAF1A, GLMN, PSTK, MED24, RPS19BP1, MRPL38, AGAP2, CSH2, TMX2, BRCA2,
RBM19, SPAG5, SRRM2, MRPL18, ATP5F1B, EEFSEC, FERMT2, MED28, UTP23, PPP4R2, OPA1, EAPP, SETDB1, RBM42, SURF6, TRIM49C, OR4N4, NOC2L, XRN1, ALYREF, SDHC, USE1, GTF3C1, FBXW11, UBC,
ITGAV, SMARCE1, GOLGA8K, PEDS1-UBE2V1, XRCC2, YY1, MIS12, NOL11, NUP155, RIF1, UBA5, POTEH, SETD2, CEBPZ, BCAR1, CNOT1, SDHAF2, CDAN1, FOXD4L6, PPIA, MLST8, STIMATE-MUSTN1, GDI2, STARD7, TSEN34,
ZNF559, MGAT1, ZNF442, RPL36AL, EARS2, USP39, TMSB10, RPL29, SEPHS1, DDA1, DDI2, TBL1XR1, LIN52, SEC62, TIPARP, MAU2, SLC25A3, SPCS2, DHX36, BCAS2, MRPS6, PCYT1A, DTX2, ATP5F1E, RRAGA,
KMT2D, PYM1, NELFA, ILK, NUCLEOLIN, PPRC1, EIF4E2, PHF23, HEMK2, SGCE, DCTN1, CENPP, MRPL16, MED20, DDX19A, HSCB, OR7G2, TNS2, ORC5, METAP1, MRPL2, COG2, GPX4, BRD4, CAND1,
WDR70, BRAF, CRLS1, GABPB1, MRPS11, UQCRC2, SUGP2, MRPS7, ELOA3BP, RARS1, UTP25, ZMYND8, SPATA31G1, EIF2S2, ASCC3, HOXC10, FBXO47, KRTAP10-9, NUP153, VCPIP1, ACACA, TMEM127, PWP1, GABPB2, EIF3F,
SERF2, ACOX1, HARS2, ELOC, DPH6, CSNK1A1, UBE2D3, OR4N2, CWF19L2, GPAT2, TAF10, PRAMEF17, PPAT, CCT6A, MRPL39, SH3GL1, EXOC1, ANKRD49, E2F6, ANAPC10, DDX39B, TRIP12, NPIPA5, TIMCC, DYNLL1,
TUBB8, OGDH, GTF2H2C, EIF3L, CDH5, ARF4, PDE4DIP, GLRX3, DBF4, MSL1, KRTAP9-4, TAF1B, MED29, SLC25A26, KANSL1, TKT, RPL28, E2F3, AP3B1, EXOC3, CHCHD1, CASC3, EIF3J, GSDMA, CWC25,
TADA2A, VPS16, OR2T3, PCNX3, DHFR, COCH, NCOA5, THG1L, CCNB1, PRAC1, RAD51C, GRB2, RNF139, NOL7, GNPNAT1, ATP6V0A1, MST1, CDC26, FRG2, PEX2, CFDP1, IMPDH2, OR5K2, SRSF10, ARHGEF7,
PEX14, CADM4, DDX20, COX17, OR1D2, SP2, ZBED11, HOXD13, CNIH4, STAT3, WDR25, KDM8, RNF19A, SLC1A5, CDKL3, OR2T5, CBLN1, RNF103, ICE1, ELAC2, RTF1, AARS2, ARFRP1, SIGLEC14, GOLGA8R,
ARPC2, CEP135, HNRNPR, PTPMT1, DAP3, PDCD7, AKR7A3, MAEA, CLK2, LINC02875, DUOXA2, AMBRA1, PRKRIP1, MFN2, ELOVL1, NSD1, CLSPN, LRPPRC, WDR91, H2AC4, MARCHF9, C3orf38, CKLF-CMTM1, LPA, ZNG1E,
ZNF284, SDC1, KRT79, STN1, ACOT12, H3-5, RANBP2, PTCD1, SYNCRIP, CRAMP1, ISG20L2, VPS37A, PCDHA4, TACC3, ACTR1B, TELO2, MKRN1, TOX4, MTG2, PDCL, UBA52, PFAS, TAPT1, HSF1, RFFL,
TPK1, EDC4, MCRS1, EIPR1, CNOT2, CFAP20, IL12RB2, GABPA, CYP4F11, MRPS10, MTRNR2L1, RNF168, TIPRL, MBNL1, GGN, RPAP2, USP17L5, CPNE7, EIF4G1, KIF14, RINT1, ING3, CTDSP2, BIRC6, MED15,
SPATA31A7, MRPS5, WBP1L, SPG21, TCOF1, OR2T29, ATIC, LENG1, DSCR4, E4F1, PPIH, DDX19B, UBE2J2, TAF13, GFM1, RBX1, STIL, HK2, NOM1, PRAMEF6, ARGLU1, HSD17B4, NDC1, ATP5F1A, SYVN1,
ZNF236, KCTD10, PKP2, PMM2, RPS7, SUGT1, PRAMEF5, KAT7, PDS5A, NKAPD1, WDTC1, HCRTR1, XRCC1, H2AZ1, KCNJ4, IMPDH1, SLC22A17, UBE4B, CEPT1, POP7, SOD2, KRT6A, LRRC1, TREML2, 10896,
NUDCD3, COG6, THOC6, ENTREP3, RCC1L, CHMP4B, RBBP4, DCTN4, COQ4, ABT1, DCAF6, EXOC4, WAC, KCNE2, RNF20, ZC3H11A, BCDIN3D, SLC35B1, SLX4, FPGS, AZIN1, IFT70A, LINC03124, BCAN, TSSK3,
RPL17-C18orf32, MDC1, DENND2C, ANKRD36, SARS2, H4C15, RRP9, SLC39A9, ITGB5, DDX1, EEF1AKMT3, ARHGAP11B, YJEFN3, CCP110, RANBP1, AP4S1, EXOC2, LAMTOR3, MIX23, SLC26A10P, PC, CENPE, FARS2, ELP4, UGT2B11,
RAB5C, PRR22, CPNE6, PPP2CA, MYBPHL, WDR83OS, MTHFD2L, KRT17, ACTB, NAA25, FDX2, ZNHIT3, RAB14, SLC7A5, RAB11A
